Organism: Homo sapiens
Source: Harmonizome dataset LINCS L1000 CMAP CRISPR Knockout Consensus Signatures
Set type: gene perturbation
Association: gene-gene associations by differential expression of gene A following perturbation of gene B
Measurement: gene expression by L1000 assay

Increased expression (250):
S100A8, CA2, AREG, ALCAM, ADIRF, FABP4, MT1E, FABP5, TIMM22, MT1F, SLC5A6, BAMBI, ELK3, VCAM1, MXRA7, RCAN1, CEP15, RNF167, S100P, CFB, EVI2A, C1orf54, CXCL13, CXCL8, LMO2,
ACKR3, SAMSN1, UGCG, DNAJC12, LXN, MT1G, MT1X, ZFP36L2, LPAR1, ITGAE, LYZ, PSTPIP2, RGS10, GPER1, TXLNA, RNPS1, TYROBP, BCL2A1, IFI27, OLFML3, SERPINF1, TSPYL5, CXCL1, H1-0, IFIT5,
LST1, BMP4, SRGN, CEMIP, BTK, CXCL6, RNASE1, MT1HL1, SPON2, ADAMTS1, PENK, TARP, ISG20, TIMP3, PLAU, PLPPR4, ALDOC, ZBTB18, PROM1, NGRN, SCD, ALG5, GPX2, GRAMD2B, MT1H,
CD300A, GJA1, CNN3, ACP5, CXCL12, RGS4, EGR1, LGALS13, FIS1, TXNDC9, SPRED2, ICAM2, CHAC1, GREM1, AQP1, S100A9, TFF1, FAM171A1, GTF3A, GBP1, MMP9, CLIC2, NMB, SRPX2, STK17A,
FCGBP, RPA3, BEX3, THBD, EMP2, ADAM12, LZTFL1, FKBP1B, SLA, MMP7, EGR2, REG3A, SEMA4C, EFHD1, ADO, HSPA13, EGR3, DPEP1, NAB1, RSAD2, P2RY14, ATRAID, ALDH7A1, GABRP, CEBPD,
INHBB, GPNMB, CCRL2, SEL1L3, DOK5, TFPI, DIPK1A, MDK, FCGR3B, NXT2, PITX3, ADGRL4, ANGPTL2, NEBL, CAST, ITGB2, PRKD3, GNG10, NRN1, FGFR4, TNNT1, GATM, ISLR, VSNL1, NDRG2,
SLC6A14, TNFAIP6, PLS3, MNAT1, PCSK6, GOLGA7, TCEAL9, ASS1, ADAMTS5, RGS1, BMI1, PCDH17, SMURF2, HNMT, AK4, FZD1, CRABP2, FKBP14, DAXX, FGF1, LBH, ALOX5, COMMD8, BTN3A3, ELF5,
CXCL11, SLC25A15, NPY1R, CASP1, PNMA1, COX7A1, CCNE2, ZFAND6, CSNK1G3, TMEM50B, MSR1, RTN2, UQCR11, TSPAN5, IDO1, CSRP2, MT2A, PDCD10, CAV1, CXCL2, ZFPM2, DNAJB9, PLVAP, PLAT, DCK,
C1QB, CDKN3, ZNF410, ZFAND1, DNAJA3, APOC2, ID4, ELP5, TPST2, PLEKHF2, VEGFD, DPY19L4, MCUR1, LCP1, PTPRC, COX7B, SLC12A2, CD38, RAPGEF5, NUPR1, CLDN5, IL7R, YPEL5, MEOX2, C1R,
AMZ2, FERMT2, CXCL3, DCUN1D4, ARID4A, HSD11B1, RFC5, LOXL2, PRF1, MYO1B, TRIB2, MORC4, CD2, CSF2RB, SSR3, GOLPH3L, CD69, IRF1, DKK1, HPGDS, ZDHHC4, STON1, PRPS2, CNTN1, GPX1

Decreased expression (250):
SSBP2, CRISP3, FBXO11, IGF2BP3, NUDT9, VNN1, HOXB6, MAP7, SLC1A1, STAT3, NEAT1, RPS4Y1, COL1A2, CALML5, AKR1B10, RRS1, ALDH3A2, NVL, SCGB2A1, L1CAM, TACSTD2, INAVA, HLA-DQA1, SERINC5, NFATC3,
COL15A1, EIF5, METRN, SCGB1D2, CDA, DEGS1, NPTX2, CPS1, FAIM, PERP, CRIP1, YBX3, KRT6A, RBM47, DMD, SLPI, DLK1, EIF1AY, HAL, COCH, FGG, CTSA, DAPK1, ZNF750, COL3A1,
IMPA2, AKR1C2, SLC3A1, ACSL1, NELL2, SLC27A2, HOXB7, HSPB1, TOR1A, MAGEA12, HOMER2, LGR4, HOXC10, PBX3, FAM120A, S100A11, RCBTB2, SI, F5, RGS5, CST6, PDE10A, WASHC4, GLDC, SLC22A1,
EIF6, CCDC86, MYH11, HERPUD1, CHST1, FLRT3, ESRP2, AKAP8, RAB25, CADM1, SCGB2A2, CSNK2A1, TCL1A, FCN1, MLEC, PNN, CNPY3, SNHG14, TLR4, HNRNPH3, DSG1, KDM5D, SLIT2, S100A2, VLDLR,
PIEZO2, NBPF10, SPRR1B, PKP2, SKIC2, TCP1, FARP1, GALNT2, MTARC1, MGP, GNA11, RXRA, CCN3, CELSR1, ERG, NAV2, SPEN, CBS, CALML3, OPN3, GAL, SLC12A8, SCNN1A, GRB14, SULT1A1,
FHOD3, KYNU, ATP8A1, KRT16, GSTT1, CALCA, HACD1, CLTB, ARG1, MPPED2, MGLL, ACAT2, DDX17, SYBU, FOCAD, HSPA5, VCP, DEPTOR, PTGER2, EIF5B, ARHGAP17, HS2ST1, IQGAP2, DSP, SIRT3,
FSD1, GUCY2C, ZFAND5, RERE, TLN1, AKR1C1, CCT3, PMM2, LEF1, MAGEA4, AKR1B1, KIF1B, DTX4, AKR1D1, SORL1, SLC25A6, PELI1, PLA1A, AP3D1, SLC23A2, CAMK2N1, AGAP1, PON3, FRY, DHRS11,
KLK2, PAX5, SUSD5, HOXB5, MVP, APOA2, SOAT1, SMARCC2, KRT1, C7, FOXL2, IL27RA, PIAS3, TUBB4B, INPPL1, SPRR2B, FLNA, DYNC1LI2, LGR5, AHNAK, CUEDC1, MAP3K5, QPRT, FOXE1, LRRFIP1,
APOB, ZFHX3, PLPP2, CWH43, PHLDA2, USP9Y, CACNA1D, PTP4A3, CYP39A1, CACNB2, FOLH1B, SPAG1, PTPRM, CLCA2, CALML4, COL7A1, EPHX3, MICAL1, NADK, ITGA3, SNX1, CUX1, ERBB3, COL18A1, RHCG,
BCLAF1, TGFA, AHSG, TRIB3, APOA1, PITX1, PRUNE2, SEPTIN9, ATP1B3, PPP4R3B, PLA2G4A, ROCK1, AQP3, DSC1, SMR3B, UGT2B17, GPATCH8, NCOA3, SLC26A2, TBL1X, EIF4H, AKT1, TACC2, CRP, PLCB1

Gene list: CD2AP
CD2-associated protein. This gene encodes a scaffolding molecule that regulates the actin cytoskeleton. The protein directly interacts with filamentous actin and a variety of cell membrane proteins through multiple actin binding sites, SH3 domains, and a proline-rich region containing binding sites for SH3 domains. The cytoplasmic protein localizes to membrane ruffles, lipid rafts, and the leading edges of cells. It is implicated in dynamic actin remodeling and membrane trafficking that occurs during receptor endocytosis and cytokinesis. Haploinsufficiency of this gene is implicated in susceptibility to glomerular disease. [provided by RefSeq, Jul 2008] (NCBI Entrez Gene Database, 23607)
Link: https://ncbi.nlm.nih.gov/gene/23607
